Gene list: CPC006 HEPG2 6H-bay 11-7821-10.0
Species: Homo sapiens
Database: Enrichr library LINCS L1000 Chem Pert
Set type: genes differentially expressed after treatment with a drug or compound
Resource: https://clue.io/

Up-regulated or higher (73):
- AASS (aminoadipate-semialdehyde synthase)
- ABHD2 (abhydrolase domain containing 2, acylglycerol lipase)
- ADH5 (alcohol dehydrogenase 5 (class III), chi polypeptide)
- ADRA1A (adrenoceptor alpha 1A)
- AKAP8L (A-kinase anchoring protein 8 like)
- ALDOB (aldolase, fructose-bisphosphate B)
- AMZ2 (archaelysin family metallopeptidase 2)
- AOX1 (aldehyde oxidase 1)
- APOE (apolipoprotein E)
- ARHGAP33 (Rho GTPase activating protein 33)
- ARIH1 (ariadne RBR E3 ubiquitin protein ligase 1)
- ASRGL1 (asparaginase and isoaspartyl peptidase 1)
- AURKA (aurora kinase A)
- BFSP2 (beaded filament structural protein 2)
- BNC2 (basonuclin zinc finger protein 2)
- C11orf71 (chromosome 11 open reading frame 71)
- C5 (complement C5)
- CACFD1 (calcium channel flower domain containing 1)
- CALM3 (calmodulin 3)
- CCL25 (C-C motif chemokine ligand 25)
- CCR9 (C-C motif chemokine receptor 9)
- CDH3 (cadherin 3)
- CDHR1 (cadherin related family member 1)
- CLEC7A (C-type lectin domain containing 7A)
- DIAPH2-AS1 (DIAPH2 antisense RNA 1)
- DICER1 (dicer 1, ribonuclease III)
- DKK3 (dickkopf Wnt signaling pathway inhibitor 3)
- DMWD (DM1 locus, WD repeat containing)
- DSG2 (desmoglein 2)
- EIF5A (eukaryotic translation initiation factor 5A)
- EPOR (erythropoietin receptor)
- ERLIN1 (ER lipid raft associated 1)
- FOXC2 (forkhead box C2)
- GLP2R (glucagon like peptide 2 receptor)
- HBB (hemoglobin subunit beta)
- HEBP1 (heme binding protein 1)
- HEMK1 (HemK methyltransferase 1, mitochondrial release factors N(5)-glutamine)
- HLTF (helicase like transcription factor)
- HSP90B1 (heat shock protein 90 beta family member 1)
- HSPH1 (heat shock protein family H (Hsp110) member 1)
- IGHM (immunoglobulin heavy constant mu)
- ITGA10 (integrin subunit alpha 10)
- ITGB3 (integrin subunit beta 3)
- JPT2 (Jupiter microtubule associated homolog 2)
- KHDRBS3 (KH RNA binding domain containing, signal transduction associated 3)
- KLHL21 (kelch like family member 21)
- LAP3 (leucine aminopeptidase 3)
- LYRM1 (LYR motif containing 1)
- MELK (maternal embryonic leucine zipper kinase)
- MPP3 (MAGUK p55 scaffold protein 3)
- NR0B1 (nuclear receptor subfamily 0 group B member 1)
- NR0B2 (nuclear receptor subfamily 0 group B member 2)
- PHGDH (phosphoglycerate dehydrogenase)
- PLCB3 (phospholipase C beta 3)
- PLXDC1 (plexin domain containing 1)
- PODXL (podocalyxin like)
- PPP1R14B (protein phosphatase 1 regulatory inhibitor subunit 14B)
- PRCP (prolylcarboxypeptidase)
- PTK2B (protein tyrosine kinase 2 beta)
- RBFOX1 (RNA binding fox-1 homolog 1)
- RFPL2 (ret finger protein like 2)
- RFX1 (regulatory factor X1)
- RITA1 (RBPJ interacting and tubulin associated 1)
- SH3BP5 (SH3 domain binding protein 5)
- SNX3 (sorting nexin 3)
- SPPL2B (signal peptide peptidase like 2B)
- SYNGR3 (synaptogyrin 3)
- TBC1D1 (TBC1 domain family member 1)
- TMCO1 (transmembrane and coiled-coil domains 1)
- TRAPPC11 (trafficking protein particle complex subunit 11)
- VIPAS39 (VPS33B interacting protein, apical-basolateral polarity regulator, spe-39 homolog)
- ZNF586 (zinc finger protein 586)
- ZSCAN12 (zinc finger and SCAN domain containing 12)

Down-regulated or lower (35):
- AAK1 (AP2 associated kinase 1)
- ADGRB1 (adhesion G protein-coupled receptor B1)
- ARHGAP35 (Rho GTPase activating protein 35)
- ATP9A (ATPase phospholipid transporting 9A)
- BAHCC1 (BAH domain and coiled-coil containing 1)
- BAHD1 (bromo adjacent homology domain containing 1)
- BCAT1 (branched chain amino acid transaminase 1)
- BMP1 (bone morphogenetic protein 1)
- CACNA1A (calcium voltage-gated channel subunit alpha1 A)
- CALR (calreticulin)
- CAMSAP1 (calmodulin regulated spectrin associated protein 1)
- CCNC (cyclin C)
- CDC14A (cell division cycle 14A)
- CDK10 (cyclin dependent kinase 10)
- CDKN1C (cyclin dependent kinase inhibitor 1C)
- CNOT4 (CCR4-NOT transcription complex subunit 4)
- COPS7B (COP9 signalosome subunit 7B)
- CREBBP (CREB binding lysine acetyltransferase)
- CRYZ (crystallin zeta)
- DNTTIP2 (deoxynucleotidyltransferase terminal interacting protein 2)
- DUSP3 (dual specificity phosphatase 3)
- DYNLL1 (dynein light chain LC8-type 1)
- ECEL1 (endothelin converting enzyme like 1)
- EIF4B (eukaryotic translation initiation factor 4B)
- ERBB3 (erb-b2 receptor tyrosine kinase 3)
- GAP43 (growth associated protein 43)
- ITPR1 (inositol 1,4,5-trisphosphate receptor type 1)
- KCNB1 (potassium voltage-gated channel subfamily B member 1)
- KRT31 (keratin 31)
- MAPKBP1 (mitogen-activated protein kinase binding protein 1)
- NALF2 (NALCN channel auxiliary factor 2)
- NR3C1 (nuclear receptor subfamily 3 group C member 1)
- NR3C2 (nuclear receptor subfamily 3 group C member 2)
- PARP1 (poly(ADP-ribose) polymerase 1)
- PLSCR1 (phospholipid scramblase 1)
